Organism: Homo sapiens
Source: Enrichr library LINCS L1000 Chem Pert Consensus Sigs
Set type: genes differentially expressed after treatment with a drug or compound
Resource: https://maayanlab.cloud/sigcom-lincs/#/Download

Up-regulated or higher (244):
AACS, ACKR1, ACLY, ACSL3, ACTG2, ADIRF, ADRA2A, AEBP1, AGR2, AK4, AKR1C1, AKR1C2, ALDH3B2, ALDOC, ANGPTL2, APOD, AQP1, ATP2A2, ATP6AP1, BCAM, BCAP31, BHLHE41, BTG1, BZW2, C1QTNF3,
C2CD5, C3, CAMK2N1, CAP2, CAST, CCDC69, CCNG2, CD36, CD55, CD9, CDH1, CDKN1B, CEACAM5, CEACAM6, CETN2, CFB, CFD, CHRDL1, CLDN5, CLGN, CLIC5, CLU, CMAS, CNIH3, COL14A1,
COMP, CORO1A, COXFA4, CPA3, CRCT1, CRIP1, CRIP2, CRISP3, CRISPLD2, CRYBG1, CSRP1, CUX2, CXCL14, CYP4B1, CYP51A1, DAAM1, DALRD3, DDIT3, DDIT4, DEFB1, DHCR24, DHCR7, DHRS2, DIAPH2, DLD,
DPYSL2, E2F2, EBP, ECM1, EIF1AY, ENOPH1, ENPP4, ERG28, FABP4, FABP5, FADS1, FASN, FBLN1, FDFT1, FDPS, FKBP9, FN1, GAS1, GCA, GDF15, GDF3, GGCT, GLUL, GPC3, GPRC5A,
GPX2, GPX3, GREM1, GRN, HCFC1R1, HMGCS1, HOPX, HSD17B7, HSPB8, IDH1, IDI1, IFI27, IFI6, IFIT1, IGFBP5, IGHMBP2, IL1B, IL1RN, IL7R, INSIG1, ISG20, ITPR3, JCHAIN, KCTD3, KDM5D,
KLK11, KRT13, KRT18, KRT19, L1TD1, LAMA3, LGALS3, LPIN1, LRIG1, LTBP1, LXN, LYPLA1, MAFB, MEIS1, MFAP4, MLPH, MMD, MREG, MRS2, MSMO1, MYH11, NEBL, NEU1, NMI, NPAS2,
NPEPL1, NPY1R, NSDHL, OAS1, OLFM1, P4HTM, PAK1, PANK3, PDGFRL, PDLIM4, PLN, PPIC, PPL, PPOX, PRDX2, PRR4, RAMP1, RAP1GAP, RAP2A, RARRES2, RBM47, RDH11, REEP5, RNASET2, RNF43,
ROBO1, RPA3, S100A14, S100A9, SC5D, SCAND1, SCD, SCGB1A1, SCNN1A, SCUBE2, SELE, SEMA3A, SERPINA5, SFRP4, SLC12A2, SLC38A1, SLCO4C1, SLPI, SORD, SORL1, SPINT1, SPINT2, SPRR2B, SPRR3, SQLE,
SQSTM1, SRD5A1, SSR4, STN1, STXBP2, SVIL, SYBU, SYT1, TACSTD2, TAGLN, TBC1D8, TECR, TFF3, TFPI, THBS2, THBS4, THY1, TM4SF1, TM7SF2, TMEM106B, TNFAIP6, TOX3, TPBG, TPSAB1, TPSB2,
TRIB2, TRIM29, TRIOBP, TSPAN13, TSPAN8, TUBA1A, TXNDC9, TXNIP, UCP2, UFM1, UPP1, USP9Y, VAT1, VDAC1, VWF, ZFPM2, ZMYND8, ZNF185, ZNF217

Down-regulated or lower (247):
U2SURP, ANO3, ELANE, ADA, ARF3, NPLOC4, ABCA8, KIF4A, MSL1, CENPN, SNAI2, LRRC59, KCND3, DYNC1I1, MPPED2, EHD1, PDE4B, MT1G, DNTTIP2, RAD51, SRC, NLRP2, PCNA, SMC1A, CHST2,
EED, NCBP3, IL2RB, LTF, EMX2, COL3A1, MT2A, CEP70, U2AF1, RNASE2, CCNB1, HAPLN1, CLCA1, CD14, ANGPT1, DNM3, GNAI1, LDHB, ADAMTS5, CXCL10, CXCL9, GRIA2, SOSTDC1, PPFIBP2, IRF8,
NOP56, KIF18B, TUBB4B, MSX1, SRGN, ALDH1A1, HLA-DOB, DUSP2, PRPF19, ERBIN, POSTN, CYP1A2, SSBP3, SH3GL3, MMP12, KIF20A, ELL2, GBP1, MAGOH, NCAPD2, FSD1, TEX10, PFN2, CADM1, RCN1,
ING2, ABCE1, CCL4, HOXC10, PLA2G2D, SRRT, IGSF3, POLR2I, CRYAB, POP1, TCTA, DNAJC9, SLC16A1, TYMS, DLC1, CTPS1, VNN1, PSMD2, EIF1AX, KIF2C, FEN1, USP16, LUM, HAS2, SIK1,
MKNK1, TLR4, USP1, NCAM1, ENAH, NOP2, RRP12, P2RY14, RCAN1, TPX2, ENPP2, CHI3L1, GCG, PACSIN3, RRP1B, CPM, NMT2, APOL6, PAM, SCRG1, RUFY3, GTSE1, NEK2, MRPS2, PDP1,
SLC7A5, MT1F, PNMA8A, BTBD3, CNN3, STAG3, GSTA1, ADAMDEC1, CD38, DDX21, MT1M, CEP55, YTHDF1, ST18, TSC22D2, DKK1, ID1, WTAP, PBK, ZEB1, GOLM1, SOX11, SLC1A3, CCNA2, EN1,
MTF2, NAA15, ID3, JMJD6, ADM, IFITM3, GNA13, CCDC68, GBA3, KLF9, ARPP19, DAPK1, P3H2, DLX5, CDR2L, TM9SF3, FASTKD5, CYP2C9, GSDME, CHI3L2, DLGAP5, STAP1, TNFAIP3, APLP1, PRG2,
MCM10, LRRC41, PRPF4, GABRP, ZNF281, CDC20, NDRG2, DMD, CCNE1, MT1H, RBM4, PMPCA, PLK1, TLE4, AMOTL2, PAFAH1B1, SLC26A2, RRS1, HOXC6, PDGFRA, STMN2, EXTL2, SMC2, KCTD20, CA12,
TBC1D1, DGCR8, PDLIM2, APOBEC3B, PLOD2, ZG16, CA2, FGF9, LMNB2, TOX, PMM2, SENP6, CENPE, CIAPIN1, CLC, IL32, MFAP3L, MMP9, SLC4A4, MYBL1, PLEKHA1, PON3, CBFA2T3, TMSB15A, RBM14,
UGT2B17, SGK1, MCM2, MT1E, RIMS3, CCDC86, HOXA10, PLCE1, SEC62, KCNJ2, ANPEP, CWC25, YES1, B4GALT1, SCD5, PXDC1, PRAME, NPR3, NES, SORBS2, PUDP, CDC25A

Set: Indatraline
